Organism: Mus musculus
Source: Enrichr library RNA-Seq Disease Gene and Drug Signatures from GEO
Set type: genes differentially expressed between conditions of a GEO RNA-seq study
Resource: http://www.ncbi.nlm.nih.gov/geo/

Up-regulated or higher (497):
Insyn1, 6430548M08Rik, Abca2, Abcc5, Abr, AC152063, Acot7, Actb, Actg1, Adcy5, Add1, Adgrb1, Adgrb2, Adgrl1, Agap2, Agap3, Agrn, Ahcyl1, Akap8l, Aldoa, Aldoc, Ank2, Ank3, Ap1s1, Ap2a1,
Ap2b1, Ap2m1, Ap3d1, Apbb1, Apc2, Aplp1, Aplp2, Apoe, App, Arf3, Arhgap33, Arhgdia, Arid1a, Arpp21, Nat8l, Astn1, Atp1a1, Atp1a2, Atp1a3, Atp1b2, Atp2a2, Atp2b1, Atp2b2, Atp6v0a1, Atp6v0c,
Atp9a, Atxn2l, Bag6, Baiap2, Baiap3, Basp1, Bcan, Bcr, Brsk1, Bsg, Bsn, Cacna1e, Cacnb3, Cacng7, Cadm3, Calm1, Calm2, Calm3, Calr, Camk2a, Camk2b, Camk2n1, Camk4, Camkk2, Camkv,
Camta2, Ca11, Cbarp, Cbx6, Cd81, Cdk5r1, Cdk5r2, Cds2, Celf3, Celf4, Celf5, Celsr2, Celsr3, Cep170b, Cfl1, Chd3, Chd4, Chd5, Chgb, Chn1, Chrm1, Chst1, Cic, Ckb, Clip3,
Clstn1, Clstn3, Cltc, Clu, Cmip, Cntnap1, Coro2b, Cox4i1, Cox6a1, Cox8a, Cpe, Cplx2, Cpne5, Cpne6, Crocc, Crtc1, Cspg5, Cst3, Ctsb, Ctsd, Ctxn1, Cx3cl1, Cyfip2, Cyp46a1, Nopchap1,
Ilrun, Dab2ip, Dbn1, Dclk1, Dctn1, Ddn, Ddx17, Dgkz, Dlg4, Dlgap1, Dlgap3, Dlgap4, Dmtn, Dnm1, Dock3, Dpp6, Dst, Dtx3, Dync1h1, Dynll2, Eef1a1, Eef1a2, Eef2, Ehmt2, Eif4g1,
Eif4g3, Eif4h, Emc10, Enc1, Eno1, Eno2, Epas1, Epb41l1, Epn1, Ewsr1, Faim2, Fam107a, Fam163b, Fasn, Fbxl16, Fkbp8, Flna, Fscn1, Fth1, Ftl1, Fus, Gaa, Gabarapl1, Gabbr1, Gap43,
Gapdh, Gdi1, Gfap, Git1, Glul, Hectd4, Mtrnr2l7, Gm28661, Gm29216, Ncoa4-ps, Gnao1, Gnas, Gnb1, Gnb2, Gpm6b, Gpr162, Gpr88, Gramd1b, Gria1, Grik5, Grin1, Grin2b, Grina, Gsk3a, Gstm1,
Hap1, Herc2, Hivep2, Hk1, Hnrnpa2b1, Hnrnpl, Hnrnpu, Hpca, Hpcal4, Hsp90aa1, Hsp90ab1, Hspa8, Huwe1, Inf2, Iqsec3, Itpr1, Jph3, Jph4, Kalrn, Kcnab2, Kcnb1, Kcnh3, Kcnj4, Kcnq2, Kcnq3,
Kcnt1, Kidins220, Kif1a, Kif1b, Kif5b, Kif5c, Kifc2, Klc1, Kmt2a, Kmt2d, Lars2, Ldha, Leng8, Lingo1, Lmo3, Lmtk3, Lrp1, Lypd1, Macf1, Madd, Man2a2, Map1a, Map1b, Map2, Map3k10,
Map7d1, Mapk8ip1, Mapk8ip2, Mapk8ip3, Mapt, Mast3, Maz, Mef2d, Megf8, Mfge8, Mink1, Mlf2, Mmp17, Mprip, Mrtfb, mt-Co2, mt-Nd6, Mt3, Mtch1, Mtss2, Myh10, Myo18a, Ncan, Ncdn, Nckap1,
Ncor2, Ndrg2, Ndrg4, Nedd4l, Nefl, Nell2, Ngef, Nisch, Nlgn2, Nnat, Npdc1, Nptn, Nptxr, Nr1d1, Nrcam, Nrgn, Nrxn1, Nrxn2, Nrxn3, Nsf, Nsg2, Ntrk2, Ogt, Olfm1, Pacsin1,
Pcdh1, Pcdhgc5, Pclo, Pcsk1n, Pde10a, Pde1b, Pde2a, Pdyn, Pebp1, Penk, Pfkm, Pfkp, Phactr1, Phf24, Phyhip, Pi4ka, Pianp, Gpi1, Pip5k1c, Pitpnm1, Pitpnm2, Pkm, Plcb1, Pld3, Plec,
Plppr4, Plxnb1, Plxnd1, Pnisr, Pnma8b, Ppfia3, Ppp1r1b, Ppp1r9b, Ppp2r1a, Ppp2r2c, Ppp3ca, Prkar1a, Prkar1b, Prkcb, Prkce, Prkcg, Prpf8, Prrc2a, Prrc2b, Psap, Psd, Ptgds, Ptk2b, Ptms, Ptpn5,
Ptprn, Ptprs, Ptprz1, R3hdm1, R3hdm2, R3hdm4, Rab15, Rab3a, Rab3c, Rab6b, Rangap1, Rapgef4, Rasd2, Rasgrp1, Rasl10b, Rbfox3, Rgs4, Rgs9, Rnf112, Rph3a, Rpl13a, Rpl41, Rplp1, Rps15, Rps2,
Rpsa-ps10, Rrp1, Rtn1, Rundc3a, Safb, Saraf, Scaf1, Scd2, Scg2, Scn1b, Scn4b, Scn8a, Sdc3, Selenow, Sez6, Sez6l, Sez6l2, Sf3b2, Shank1, Shank3, Sik3, Sipa1l1, Sirpa, Slc12a5, Slc17a7,
Slc1a2, Slc1a3, Slc22a17, Slc25a23, Slc6a17, Slc6a6, Slc8a2, Smarca4, Smarcc2, Snap25, Sncb, Snhg11, Snph, Snrnp70, Snrpn, Son, Sort1, Sparc, Sparcl1, Speg, Spock2, Sptan1, Sptbn1, Sptbn2, Sptbn4,
Srcin1, Srebf2, Srrm2, Srrt, Srsf5, Sst, Stk32c, Stmn1, Stmn3, Stx1a, Stx1b, Stxbp1, Sult4a1, Sv2a, Sv2b, Syn1, Syn2, Syne1, Syngap1, Synpo, Syp, Syt1, Syt11, Tbc1d9b, Tcf25,
Thra, Thy1, Tiam1, Tle5, Tmbim6, Tmcc2, Tmem130, Tnk2, Tpm1, Trak2, Trank1, Trim9, Trrap, Tsc22d1, Tspan7, Ttyh1, Ttyh3, Tuba1a, Tuba1b, Tuba4a, Tubb5, Tubb2a, Tubb2b, Tubb3, Tubb4a,
Uba1, Ubb, Ubc, Ube2v1, Ubr4, Uchl1, Unc13a, Unc13c, Vamp2, Vgf, Wbp2, Wfs1, Wipf3, Wsb2, Ywhae, Ywhag, Ywhah, Ywhaz, Zbtb20, Zfp365, Zmiz2, Zwint

Down-regulated or lower (493):
Sh3bgrl, Rit2, mt-Nd4l, Foxo1, Hif1a, Satb1, Opcml, Aspa, Chrm2, Gng7, Gm28438, Serpinb1b, 4833420G17Rik, Slc36a4, Clcn3, Nkain2, Gpm6a, Commd8, Gm14325, Mllt11, Mims2, Higd1a, Ndfip1, Ugt8a, Gpr37,
Caln1, H3f3b, Pdxk, Sp4, Ermn, Mbp, Ass1, Htr2c, Uqcc1, Snx10, Chmp1b2, Epm2a, Psip1, Gabarapl2, Rev3l, Clic4, Prune2, B3galt5, mt-Nd1, Ednrb, Dennd11, Trappc2, Azin1, Gjc3, Olfm3,
Mcts1, Zfr, Oga, Ciart, Carhsp1, Dcun1d1, Hycc2, Galnt13, Phyh, Spryd7, Arhgap12, Sucla2, Hs6st2, Pcdh17, Asah2, Sumo1, Degs1, Manea, Grm5, Lrrc55, mt-Cytb, Atad1, Wnk3, Rbm3, Paip2b,
Gprasp2, Sgpp1, Zic4, mt-Atp8, Adamts4, Arl1, Fam13a, Arhgap5, mt-Nd3, GM11518, Thrb, Rmnd5a, A830018L16Rik, Cmpk2, Plcb4, Ufd1, Zfp804a, Id4, Anln, Hspa4l, Ndufs1, Chmp2b, Btg2, Ddx3y, Ddit4,
Gnl3l, Hook1, Eeig2, Prdx1, Dlx1, Sar1b, Arl4a, Slc30a9, Mpc1, Enpp6, Hspd1, Hnrnpk, Ddx3x, Cops2, Fam169a, Pank3, Prdm12, Cdh11, Rragb, Ccnh, Ptgr2, Ccp110, Rnf141, Fig4, Epm2aip1,
Ddx5, Prkcd, Htr1a, Hprt1, Mbnl2, Amy1, Nrip3, Skp1, Txndc16, Bcat1, Wnk1, Dek, Impact, Rab3b, Isl1, mt-Nd2, Eps15, Stxbp6, Tmx4, Gnai1, Ssb, Rap1a, Pfn2, Tmx2, Zfp758,
Cbx3, Fstl5, Elovl7, Rnf227, Nampt, GM21967, Avl9, Opa1, Tmed7, Grsf1, Gabrg1, Arpc1a, Lypd6, Kcnj10, Lrrn3, Capza2, Gpr165, Cd200, Homer2, Armcx5, Slf2, Dynlt3, Tomm20, Pak3, Gm7336,
Plp1, Pals1, Ldb3, H3f3a, 5730455P16Rik, Cept1, Scn9a, Acat1, Trim23, Ndst4, Zkscan16, Psd3, Csrnp3, Dlk1, Ttr, Nap1l5, Insr, Gm14295, St8sia4, Ate1, Rpl36a-ps2, Trip4, Pcyox1, Mga, Gcsh,
Matr3, Lhfpl3, Mid2, Nanp, Itfg1, Cfl2, Ublcp1, Sccpdh, Hmgn2, Cntnap4, Sacm1l, Gm10163, Serpina9, Fos, Gm2026, Yme1l1, Omg, Erdr1x, Dync2h1, Rpl10a-ps1, Plekhh1, Idh3a, Itih3, AC149090, Eif1ax,
Syt4, Klhl7, Txnl1, Ncoa4, Crebrf, Gng12, Stk26, Arsg, Etfrf1, Gdap1, Junb, Gabra1, Trf, Nr1d2, Reps2, Mobp, Rufy3, Zcchc12, Slc5a7, Eif3e, mt-Co3, Zc3h6, Trps1, Ghitm, Gm13835,
Ids, Brox, Vxn, P2ry1, Enpp2, Aldh6a1, Rpsa, Sesn3, Elapor2, Zfp706, Kcnip1, Vamp7, Cntn1, Ssr3, Arl6, Gmps, Cnbp, Aff4, Snx5, Gnrh1, Zbtb35, Zfp40, Arc, Mctp1, Trnt1,
C130074G19Rik, Rftn1, Syt2, Epha7, Minar2, Cfap418, Sowaha, Tppp, Rapgef5, Ttc3, Tenm2, Klhl1, Psmd5, Ccdc47, Oxct1, Paics, Pgrmc1, Tmx3, Tcea1, Dnajc10, Otud6b, Arl6ip1, Gpalpp1, Tmem267, Micu3,
Vps41, Rab9b, Chn2, Rnpc3, Vsnl1, Arrdc3, Rnf11, Nap1l2, Atp5f1c, Trpc4, Cdkn1b, Usp14, Rpl22l1, Bend6, Dzank1, Rab27b, Fkbp3, Acly, Lcorl, Rnf13, Zfp941, Grb10, Cplx1, Sdcbp, Ttll7,
Pdcd10, Tob1, Kctd12, Aldh5a1, Gnb4, Pkia, Ngfr, Col9a3, Slc9a6, Scoc, Crbn, Ntrk1, Npm1, Kcna1, Rpl10, Vps35, Ube2d3, Nedd4, Tmsb4x, Dnm1l, mt-Atp6, Eloc, Cacnb4, Ahcyl2, Gfra1,
Clcn5, Rcbtb1, Tmem18, Sypl1, Eny2, Sub1, Aida, Srsf3, Arf4, Tmem106b, Mog, Rnf14, Bbs4, Vdac3, Cldn11, Tmem278, Sdhd, Abat, Hnrnpa3, Uhmk1, Gm14288, Mapk1, Jmjd1c, Inpp5f, Pllp,
Ssbp2, Gatm, Spock3, Srpk2, Necap1, Ranbp6, Oprl1, Kcnip4, Zfp788, Csmd3, Tenm3, Qdpr, Fabp5, Gad2, Fgf1, Gm10123, Dnajb9, Emc7, Rpl14, Dhx36, Opalin, Scn1a, Cdh13, Btg1, Idi1,
Qki, mt-Nd5, Zic3, Uqcrc2, Enpp5, Slc4a10, Mdh1, Nrp1, Eif2s3x, Zfp970, Rab39b, Sulf2, Copg2, Eid1, Fam204a, Frmpd4, Atp5pb, Ywhaq, Prepl, Gria2, Tef, Ro60, Insyn2b, Hmgb1, Sgk1,
Trim66, Rab5a, Ppp1r7, Fem1c, Gprasp1, Lrrc4c, Il33, Slco1c1, Pacs2, Mal, Crym, Ric3, Tuba1c, Vstm2a, Tsc22d3, Zic2, Cpox, Dnaja1, Lin7c, Cul3, Actr10, Elavl2, Smim17, Mag, Cdh8,
Bcas1, Ube2v2, Eif4a2, Vamp1, Cdk7, Cbx5, Eif5a2, Hspa13, Hrh3, Rrm2b, Vbp1, Srp54a, Atosa, Ppp1r2, Mzt1, Tgoln1, Rps27a-ps3, Bag4, Stx12, Zdhhc20, Dixdc1, Etnppl, Ermp1, Triqk, Tspan2,
Ankrd34b, mt-Nd4, Btf3l4, Bpnt2, Itm2c, Zic1, Lhx8, Pik3r3, Vma21, Bhlhb9, Ret, Ptp4a1, Lin7a, Sap18, Smim15, Rabgap1, Cnp, Gm4724

Gene set: Desipramine Brain - Nucleus accumbens saline x treated 15mg-kg 2x daily GSE71527
Study: GSE71527
